Organism: Homo sapiens
Source: Harmonizome dataset LINCS L1000 CMAP CRISPR Knockout Consensus Signatures
Set type: gene perturbation
Association: gene-gene associations by differential expression of gene A following perturbation of gene B
Measurement: gene expression by L1000 assay

Increased expression (250):
SFRP1, DEGS1, ZBTB18, HOXC6, AMIGO2, NOTCH2, KANK2, HELLS, NOTCH2NLA, JCHAIN, TYMS, TNC, AKR7A2, GOLGA8A, SLC3A1, TSPYL5, ANPEP, NUSAP1, CEP170, PDGFC, CCL19, BRCA1, SLC37A4, COL6A2, MAGED1,
GNA11, TMX4, DCPH1, INSIG1, LTBP2, SIDT2, PRPS2, TXLNA, ABCC4, RACGAP1, PRDX2, TOB1, HAUS3, LSM5, CCDC47, PRPF4, PTGS2, EFNB2, LDOC1, PDE10A, SACS, KAT2B, SH3BGRL, ZNF586, PDPK1,
DNAJB14, ZNF217, EML3, FGFR1, PDLIM4, ESR1, PRKAR1A, FADS1, CDK13, TBL1X, DNAJA3, DPYD, SEC23A, TNFSF13B, NAA40, NPY1R, ACSL1, CHSY1, ELAPOR1, LY6E, NIPSNAP2, TBC1D9, DGKZ, CCDC92, PLAT,
ADGRG6, BICC1, GTSE1, SLC7A8, ELK3, C2CD5, BST2, SLIT2, FASN, ALCAM, SLC26A2, ATMIN, TENT5C, ZWINT, INPP5A, TMEM106B, TGFB1I1, DNMT1, NME3, PLA1A, SLC20A1, HOXC10, CCP110, TUBGCP3, RAPSN,
KLF10, ZBTB20, PLCB3, KIF14, SCG5, MSANTD2, NFIB, RNF6, EDRF1, PTCH1, CCNF, ZMIZ1, SMARCA4, AGRN, PHTF2, USP1, CROCCP2, DUSP5, HNRNPR, SLC24A3, KIF18B, SCUBE2, SQLE, TSPYL1, ISYNA1,
SUCO, PPA2, TFPI2, TNS3, G3BP2, GRAMD4, LAMA5, PIK3R1, SOAT1, MPRIP, HOXA10, ADCY9, SUZ12, FIS1, NEK2, SMC1A, TSPAN5, NETO2, LBR, GREM1, ZZEF1, TMX1, CDKN1B, CDC42EP3, SLBP,
ELOVL6, SUV39H1, MOK, NDUFA5, NPM3, LONP2, CDCA4, RPA1, GATA2, NAA15, ELAC2, AKR7A3, NPAT, IARS2, CCND1, CD320, MACROD1, PROM1, PCP4, NUCKS1, MICU2, PTP4A2, NBPF10, CENPU, COL6A1,
FBXO5, CHST2, FANCI, VCAM1, NAT1, REG3A, GPAA1, NPY, OLFM4, TMEM158, THUMPD1, TMEM165, CDC7, MYBL1, NANOG, SMC5, DBF4, ENTPD4, PRKDC, CPSF1, ACSL3, ACADVL, PRC1, ADAM9, BASP1,
OTUD4, RPS6KA5, HMGB3, UPF3A, TM9SF3, ECHDC2, ELF2, MAD2L1, FOXF1, SPON2, ARHGAP29, BAD, YTHDF3, HERC2, NUP43, SAP30, ATF1, SMURF2, UBR7, HGSNAT, MXRA7, PENK, TFAP2C, IL7R, INTS6,
GEM, DYNLL1, MGAT2, MFHAS1, VEZF1, SKIC3, TACC3, AGPAT5, TOP2B, FEN1, SLC30A1, EVA1B, GNG11, SGSM2, ING3, GSPT2, SKIC2, CERK, LMNB1, OTUD3, WDTC1, NEAT1, TMEM106C, RBBP8, SOCS5

Decreased expression (250):
S100A8 S100A9 CSTA S100P SLPI NEBL CXADR TACSTD2 RGCC AQP3 ALOX5AP ABLIM1 MAP7 KLF6 CLTB ASS1 CEACAM6 LTF MAL IFI27 KRT6A ANXA1 TSPAN1 CHAC1 NFATC3
ADM KRT13 HSPA6 ANXA3 CEACAM1 SLC2A5 CXCL8 CAMK2N1 ATF3 MMP10 SERPINB1 TARBP1 SPRR3 PERP SERPINB5 IFITM1 CCN2 ELL2 GPRC5A BAALC PSMD4 SPRR1B ITGA6 TSPAN8 S100A14
DHRS9 TPM4 SERPINA3 TNNC1 KLK10 CLDN7 COG7 FABP7 CEMIP ESRP1 H2AC6 IFITM3 HSP90AA1 MALL HOPX ZIC1 PI3 DSP TIMM22 PPP1R15A TP53I3 SCGB2A1 MYO1B POLDIP2 MVP
SCEL FXYD3 RALB ISG20 IRF6 IFIT1 TENT5A EGFL6 KRT5 CD59 F2RL1 HSPD1 CLEC2B LAMP3 INHBA THBS2 IL1RN CLCA4 S100A10 GDI2 CD14 HSP90AB1 UBE2L6 IFI44L HACD1
FAM107A LCN2 BBOX1 TRIM29 S100A7 SRPX2 SERPINB2 KRT17 ALDH5A1 LASP1 ETHE1 HSPA2 ERAP2 CAST H1-2 VSNL1 ME2 GASK1B ECM1 FERMT1 CYP4B1 RCAN1 LRRN3 REEP5 PEA15
TGFB3 TREM1 ADAM10 KLF3 CEACAM5 NEDD9 NDRG1 CRYAB ATF4 FOLR1 CDK14 TUBB2A HSPB1 DEPP1 CFAP298 RAB25 CSTB EDN1 AKR1C2 PMP2 GNA13 AK1 CHGB CNTN1 CIAO2B
AGT NQO2 KIF5C SLN GYPC GJA1 OAS2 GFAP GAPDH ELAVL1 HSPA1A SH3BGR RARRES2 OPTN ANXA2P2 CORO1A PTPRZ1 TAGLN2 CD52 ID3 RFTN1 COX4I1 RBMS1 SELENOP DKK1
CDKN1A TMBIM1 FZD5 DTNA MMP12 PSAT1 WLS F3 SPRR1A NPM1 LMO3 ACOT13 PTHLH PON3 S100A2 ANOS1 TMEM230 CEACAM8 ABHD17B EPCAM ZNF195 SLC2A1 LGALS4 DSG3 LY6D
AQP4 SLC1A3 BMP2 GAP43 MX1 SIK1 CPE KRT6B SSR3 RSL1D1 VSIG4 RHOB AGPS ADAM28 C3 SUPT3H AKR1B10 IL32 FGFBP1 MAFF BLVRB LINC00623 RNASET2 OLFML3 ANXA11
EGR1 PRTN3 PODXL PIGP ACKR3 CLNS1A EMP1 PRKCQ CLIC5 USP18 PITX1 MYBPC1 ACP1 ADPRM KLF4 SERPINA5 ACTA1 NFYA ALDH3B1 MUC5AC PMAIP1 RUBCNL CERS2 BMP7 ALDH7A1

Gene set: LGALS2
lectin, galactoside-binding, soluble, 2. The protein encoded by this gene is a soluble beta-galactoside binding lectin. The encoded protein is found as a homodimer and can bind to lymphotoxin-alpha. A single nucleotide polymorphism in an intron of this gene can alter the transcriptional level of the protein, with a resultant increased risk of myocardial infarction. [provided by RefSeq, Jul 2008] (NCBI Entrez Gene Database, 3957)
Link: https://ncbi.nlm.nih.gov/gene/3957
